# LJP009 HCC515 24H-GW-5074-10

Organism: Homo sapiens
Source: Enrichr library LINCS L1000 Chem Pert
Set type: genes differentially expressed after treatment with a drug or compound
Resource: https://clue.io/

Up-regulated or higher (42):
- POPDC3 (popeye domain cAMP effector 3)
- APOD (apolipoprotein D)
- TFF3 (trefoil factor 3)
- SRGN (serglycin)
- DNAJC15 (DnaJ heat shock protein family (Hsp40) member C15)
- TIMP3 (TIMP metallopeptidase inhibitor 3)
- STK39 (serine/threonine kinase 39)
- LAPTM5 (lysosomal protein transmembrane 5)
- ABAT (4-aminobutyrate aminotransferase)
- STX1A (syntaxin 1A)
- MID1IP1 (MID1 interacting protein 1)
- SLC2A3 (solute carrier family 2 member 3)
- PMP22 (peripheral myelin protein 22)
- FOSL1 (FOS like 1, AP-1 transcription factor subunit)
- SPRY2 (sprouty RTK signaling antagonist 2)
- MYBPC1 (myosin binding protein C1)
- DRAM1 (DNA damage regulated autophagy modulator 1)
- FUCA1 (alpha-L-fucosidase 1)
- EPHA3 (EPH receptor A3)
- KRT13 (keratin 13)
- TSPYL5 (TSPY like 5)
- TIPARP (TCDD inducible poly(ADP-ribose) polymerase)
- GDF15 (growth differentiation factor 15)
- TP63 (tumor protein p63)
- PHLDA1 (pleckstrin homology like domain family A member 1)
- BEX1 (brain expressed X-linked 1)
- CCL2 (C-C motif chemokine ligand 2)
- ISG15 (ISG15 ubiquitin like modifier)
- RTN2 (reticulon 2)
- CEACAM5 (CEA cell adhesion molecule 5)
- CH25H (cholesterol 25-hydroxylase)
- TMPRSS4 (transmembrane serine protease 4)
- CCND2 (cyclin D2)
- CXCR4 (C-X-C motif chemokine receptor 4)
- DUSP6 (dual specificity phosphatase 6)
- TRIM24 (tripartite motif containing 24)
- CST3 (cystatin C)
- CEACAM6 (CEA cell adhesion molecule 6)
- CEMIP (cell migration inducing hyaluronidase 1)
- GPX2 (glutathione peroxidase 2)
- ABR (ABR activator of RhoGEF and GTPase)
- CHRDL1 (chordin like 1)

Down-regulated or lower (35):
PDE9A DEGS1 IGL VNN1 GLIPR1 PCK1 CRABP1 CD40 DMTF1 IDO1 WT1 TMEM45A TSPAN12 TRD GPX3 TRDV3 ANXA1 VGLL4 IGKV4-1 RRS1 TES SSBP2 XBP1 MAP4K4 ARHGAP29
ERAP2 TFAP2A MYBL1 NUPR1 KLK8 DEFB1 PTPRK JCHAIN FDFT1 LCN2
